Organism: Homo sapiens
Source: Enrichr library LINCS L1000 Chem Pert
Set type: genes differentially expressed after treatment with a drug or compound
Resource: https://clue.io/

Up-regulated or higher (92):
ANP32A, ADRB3, CAPN6, LRPAP1, SNCA, MAIP1, ARID5A, CPED1, CHMP4A, CLEC4A, GAR1, ERAP1, GDI2, NOS3, ODAD2, S100A13, BCL10, CDHR1, CBFA2T2, AURKA, ATP6V1E1, CDK13, CBLL1, LIMCH1, HEMK1,
CASKIN2, ADRA2A, WASHC3, EPOR, ADRA2B, CPD, GLP2R, ADH5, JUN, BCKDK, OR2B2, UBQLN2, ARHGEF3, GABRB3, CALU, APOE, VAPB, ATP11A, C1QA, ESR1, EIF1AX, EHD2, TRAPPC3, CROCC, TAF4,
FBXL12, CEP72, DOCK6, HLF, PLCE1, KIAA0753, CCND2, LAP3, ARID4B, IL16, CDH3, EPN2, TNK2, CELSR1, C5, ATXN10, CEP76, ASRGL1, PTK2B, ADCY2, CA14, UBE2C, SMNDC1, AP3S2, FERRY3,
CCL25, C2CD5, DCAF10, ATP1A1, AGO2, HSD17B11, ERLIN1, FOXRED2, PHKB, ACTG1, EPB41L3, C11ORF48, CALCRL, COL8A2, FBXO9, MNAT1, AP2S1

Down-regulated or lower (64):
ADAMTS2, ADAMTS7, AGGF1, ALOX5, ALPL, ANK2, ANO10, ASGR1, ATXN7L1, BCS1L, CBX8, CCND3, CDC16, CDC42, CENPC, CEP135, CNOT3, CNOT4, COL18A1, COPB2, CYP2A7, DDX3X, DPY19L2P2, DTNA, EGFR,
EML3, EPHA4, ESR1, FHL2, GPLD1, GSDME, HAVCR1, HBS1L, HCG4B, HFE, HLA-DMA, HSPH1, ID4, IFI44L, IFNA14, INTS3, KNOP1, LHCGR, LINC01565, MAPKAPK2, MELK, MOG, NCK2, NUS1P3, P2RY13,
PGRMC1, PHGDH, PPP2R5D, PUF60, RACK1, RECK, RFX5, SEC61A2, SNTB2, SPRED2, STAT5B, TBX10, TUBB6, ZNF586

Set: CPC006 PC3 6H-ro 28-1675 ?-160.0
